Organism: Mus musculus
Source: Enrichr library HDSigDB Mouse 2021
Set type: gene signatures collected for Huntington's disease research
Resource: https://www.hdinhd.org/

Genes (1711):
Alg13, Slco4a1, Calcoco2, Itga2b, Ufm1, Tceal5, Trhde, Dhrs1, Rbpms, Col14a1, Hmgcll1, Cacna1a, Prss12, Atp1b2, Ctbs, Dpysl3, Armcx3, Rbm14, Neu1, Nsmf, Gpr149, Hdac1, Xylt1, Ids, Sorbs2,
Rtn1, Cdc50a, Zp3, Bckdha, Lsmem1, Rpl39, Rps29, Stpg1, Lpar6, Atg2b, Fer1l4, Tfap2b, Nob1, Pim1, Lrfn5, Nefl, Adgrg1, Gch1, Wdr19, Ppp1r1c, Sh3d19, Pak1, Rcc1, Plag1, Ranbp2,
Gapvd1, Tbc1d12, Wipf3, Ptprk, Herc4, Lrrc40, Tfb1m, Iffo2, Npy1r, Sh3bp5, Ccnl1, Plcb1, Gbe1, Cpox, Cd302, Fbln1, Pard6b, Pde3b, Atm, Sfxn1, Ephb2, Epb41l4a, Rsrc2, Tent2, Kctd1,
Slc19a3, Gadd45b, Dppa4, Nr5a2, Morn4, Eif2a, Akt3, Galnt4, Arg2, Ctsh, Rgs6, Hint3, Ppp2r5a, Papolb, Wdfy1, Samd5, Rragc, Aldh1a3, Polr1h, Prkar2b, Zic5, Phf1, Ano6, Sec14l1, Tceal3,
Kcnd1, Wbp2nl, Dgke, Sgsm1, Lcorl, Mir154, Ermp1, Slc4a7, Kras, Lrrc37, Calm3, Exoc1, Rcn3, Gja1, Dr1, Mboat1, Psd3, Clmn, Hapln3, Slc44a5, Lrp8, Vsig10l, Arap1, Pnisr, Ntm,
Kcnab3, Rnf152, Ovgp1, Stard10, Calml4, Tmem231, Eif5a2, Hgf, Lonrf1, Tgds, Rev3l, Klf11, Ror1, Mknk2, Prss23, Arhgap11a, Lgals8, Klrd1, Dnajc6, Uqcrb, Moxd1, Pm20d2, Rasa2, L1td1, Cdkl5,
Usp9x, Tsc22d1, Lrp1b, Dhrs7, Gid4, Cfdp1, Kdm5d, Gan, Ccn3, Smad6, Sh3glb1, Ccdc50, Dync2h1, Usp45, Dpy19l2, Rps24, Galnt17, Nectin3, Tbc1d4, Clk3, Cd47, Opcml, Dusp16, Pqbp1, Aurkc,
Isyna1, Mbip, Maml2, Traf3ip2, Cox7a2, Taf1d, Abca5, Mrps30, Cpne3, Ikzf5, Dym, Lpcat1, Slc29a4, Habp4, Uvrag, Tbl1x, Shroom3, Kcnj15, Pmaip1, Stk4, Hcn1, Ing1, Id4, Zdhhc9, Cnpy1,
Metap2, Hilpda, Gcnt4, Ccdc82, Phf3, Fam76b, Slc39a8, Trmt9b, Rbbp4, Cutc, Tmem63c, Phip, Bloc1s6, Malat1, Prph, Tjp2, Pld6, Ppp1r15a, Zcchc12, Eif4a2, Syt9, Sst, Mynn, Wif1, Cd52,
Lrrd1, Tnfrsf10b, Cops2, Ier3, Prrt2, Ntng1, Gfod1, Lgals3, Sh3tc1, Me1, Tmeff1, Hacd1, Swap70, Il12rb2, Gria4, Sphkap, Baalc, Smarca1, Tmem50a, Lifr, Oga, Slc25a36, Klf6, Tgfa, Lca5,
Hace1, Xiap, Sugct, Sat1, Kcnmb4, Mitf, Daam2, Trim25, Ankdd1a, Shtn1, Gm2a, Eef2, Abcg4, Pcdh11x, Trim9, Trpa1, Parp8, Mettl9, Tm2d1, Nmt2, Ccng1, Mxi1, Grik2, Fabp7, Dock11,
Mettl22, Me2, Serpine1, Spred1, Edn3, Ufl1, Slc5a3, Brwd3, Atp6v1c1, Prpf39, Arhgef10, Zic3, Il1rapl1, Slc9a9, Top1mt, Sord, Cntfr, Slc35f2, Mkln1, Skida1, Mafg, Gipc3, Gpr137c, Mep1b, Trip10,
Faxc, Junb, Nol4l, Agtpbp1, Peli2, Lrrfip1, Slc17a9, Myo1d, Nbeal1, Cspp1, Snd1, Fscb, Rp2, Ptar1, Robo2, Lhx8, Epha7, Rsl24d1, Abcc1, Clip3, Gemin8, Hspb6, Ppil3, Traf6, Klhl15,
Pou2f1, Nr1d1, Cped1, Sybu, Hmgb2, Rac2, Cntn5, Ccr8, Gnas, Adra1a, Cyp2e1, Jun, Aass, Ccdc80, Taok3, Hnf4g, Etv4, Dnajb14, Zc3hav1, Cdh1, Dner, Rbm12, Rsf1, Septin6, Kcnv1,
Rps7, Map7d3, Hsd17b11, Morf4l2, Gpatch4, Rab3a, Cdca7l, Ltbp1, Nsd3, Zmym1, Twist1, Srsf12, Upk1a, Ints4, Cfap36, Tubb4b, Rps21, Piga, Cpne1, Naa38, Msmo1, Ciart, Mir377, Phlda2, Slc4a4,
Unc5c, Qrfpr, Enpp5, Paxbp1, Pcsk1, Gsr, Akap17b, Pola1, Pip4p2, Acss3, Ass1, Ddit4, Rarg, Soat1, Prcp, Stra6, Map1lc3b, Galnt11, Pde7b, Uty, Akap12, Flcn, Clu, Zfand1, Rgs10,
Aoc2, Khdrbs3, Lrrc9, Eif4a1, Pcdhb18, Hoxb6, Cdkn1b, Nckap5, Kcne4, Rps8, Rbbp7, Vmp1, Metap1, Rerg, Tyrp1, Erp29, Sestd1, Lancl3, Crabp1, Atf7ip2, Camk1g, Fhl1, Mipol1, Sorcs1, Pcnx2,
Klrk1, Bmp7, Rfesd, Dlg4, Pstpip2, Kcnk9, Tbc1d23, Nkrf, Nudt10, Srpx, Pnrc2, Fam199x, Cda, Meis1, Sh2d4a, Kctd9, Tfpi2, Gabrg3, Tube1, Sohlh2, Odaph, Capn6, Zcchc2, Fgfbp3, Tmem243,
Lman1, Tfrc, Crhr1, Gls, St3gal1, Mpp1, Npas2, Tmod3, Zfc3h1, Arhgdib, Rbpj, Adcy8, Agbl4, Dock4, Slc1a3, Edaradd, Elovl2, Homer1, Ptges, Clec2f, Ppp2r2b, Uts2b, Cntnap1, Clybl, Fgfr1op2,
Col24a1, Scel, Rps6ka6, Plekha5, Nemp1, Ifrd1, Meg3, Lgr5, Rnf168, Ocrl, Osbpl8, Emc2, Clec1a, Sms, Hbegf, Mettl14, Rnu11, Hs3st3a1, Wnt5a, Pax9, Adcy4, Slc25a27, Nr1d2, Rabggtb, Tesmin,
Nid1, Eloa, Bnip3, Sbno1, Aff2, Zbtb33, Tent4b, Tmem256, Rras, Nudt4, Lsm8, Nck1, Ccdc25, Mfsd6, Ly6e, Ube2a, Cytl1, Ppa2, Kcnip2, Clstn3, Rbis, Abcb7, Gpr174, Prss3l, Ndrg1,
Cabyr, Bcl6, Nkap, Ldlr, Paip2b, Scarb1, Ndnf, Tgfb2, Timm23, Pja2, Eif2d, Sipa1l2, Fubp1, Rab11fip1, Slc2a3, Ecel1, Osgin2, Msi2, Nktr, Hs3st3b1, Slco5a1, Rap2c, Tnrc18, Ank3, Gdpd1,
Lpp, Lpcat4, Golga2, Rcan2, Calm2, Dpp4, Cept1, Arnt2, Ints6l, Tmem41b, Nuf2, Katna1, Muc3a, Cachd1, Pla2g4a, Cpa6, Pth1r, Mims1, Cdh6, Rspo3, Cebpb, Ccnb1ip1, Cnmd, Vat1, Klhl13,
Uhrf2, Ell2, Aldh1l2, Zc3h6, Scn8a, Rab3d, Tmem200a, Gnptab, Ano3, Hand2, Impa1, Chrm3, Clip4, Scai, Fam169a, Ptprz1, Dennd5a, L3mbtl1, Gramd1c, Slk, Wdr91, Ric1, Nts, Tbc1d15, Tle2,
Sema3c, Fhod1, Sgk3, Tgfb1, B3gnt2, Ddhd1, Klhl8, Cep44, Rps20, Agmo, Rnase4, St6gal1, Dennd4c, Ptgs2, Mir218-2, Slc16a1, Stk26, Ttc21b, Spag9, C1galt1, Epb41l4b, Cfap20dc, Insig1, Gcnt1, Rap1a,
Usp9y, Tiam1, Ror2, Wdr54, Mctp2, Timm10b, Fam131a, Bex6, Hoxd9, Nrn1, Hoxa4, Fcgr2b, Zfas1, Odr4, Ahctf1, Clcn3, Lamp2, Slc18b1, Cab39l, Mpv17l, Pygl, Phf6, Lsm2, Ubr5, Lcp1,
Tceal8, Cldn11, Pcdhb3, Mcts1, Fbxw7, Sec61g, Pgrmc1, Znhit6, Rab3b, Lnx2, Sat2, Meltf, Vwa8, Mbnl3, Ppig, Plcg1, Bend5, Cntrob, Dusp1, Chrna5, Nufip2, Pgm2l1, Mir222, Spata7, Pir,
Hexb, Rassf8, Ptprc, Pdc, Dsel, Strbp, Luc7l3, Tra2a, Synpr, Abi3bp, Morc4, Apold1, Irf2, Tnmd, Ctsb, Elp2, Sult1c2, Ehbp1, Atcay, Hoxa9, Rlim, Hmbox1, Kif5c, Bst2, Asmt,
Slain1, Ptprs, Clic1, Ifi30, Rpp21, Acsm3, G2e3, Ncoa7, Atp2c1, Gnai1, Prkab2, F2r, Rpl7a, Wdsub1, Cln8, Uba6, Idi1-ps1, Ang6, Olfm3, Syn3, Asb11, Sfxn5, Oxr1, Atp11b, Shmt2,
Amot, Fgfr3, Tmem87b, Gas2l3, Bms1, Gabrb2, Tspyl5, Dock5, Smim3, Carmil1, Arl6, Camk2n1, Rgs5, Ptgds, Serpini2, Ezh1, Nid2, Tll1, Otud5, Trib3, Arfgef1, St6galnac3, Slc25a37, Cep290, Tap2,
Pmpcb, Clvs2, Cysltr2, Pde1a, Slc35f1, Adamts3, Scamp1, Whrn, Cttnbp2, Shc4, Filip1l, Rps6ka3, Cxxc4, Nln, Chrnb4, Mmgt1, Setdb2, Ccdc93, Rybp, Prpf4b, Nhej1, Ero1b, Saraf, St8sia4, Spint1,
Scn11a, Ppdpf, Rhd, Trappc8, Sipa1l1, Stxbp1, Fignl2, Mir10b, Prg4, Ifi44l, Mgst1, Cysltr1, Hoxd4, Sik1, Slc9a7, Gabarapl1, Fam13a, Ipmk, Shroom4, Tmtc2, Dlx1, B3gnt5, Nmd3, Col11a1, Elavl4,
Il17rd, Rbm33, Ppp3r1, Kiz, Tlr5, Med23, Pmel, Ctps2, Kcng1, Epha6, Ddx47, Hacd4, Cthrc1, Pcdhb4, Emb, Aldoc, Cxadr, Rab4a, Donson, Tarbp1, Trib2, Cacng5, Reep2, Uhmk1, Vps13c,
Dusp5, Areg, Mylk3, Ttk, Nedd9, Dcun1d5, Fermt2, Il13ra2, Ap1s2, Mettl4, Asphd1, Chd1, Glra2, Atp13a3, Rpl37a, Cdc25b, Card19, Ppm1j, Ppp1r3c, Med14, Tmem67, Coro2a, Msantd3, Tmem68, Pcdhb15,
Ssmem1, Jmy, Csrnp3, Slc72a1, Fnbp4, Pkn2, Napb, Sox5, Cox6c, Dzip1, Gulp1, Gpr85, Pds5a, Irf6, Itpr3, Tiam2, Stx3, Acss2, Snrnp48, Dgkh, Nuak1, Rps6ka1, Chml, Map3k21, Gfpt2,
Hoxb3, Epha5, Snx13, Ptger1, Abhd17c, Raver2, Rpl13, Cnn2, Dgkk, Rsrp1, Tmf1, Rpl17, Ptgfr, Brwd1, Tenm3, Hmgn3, Cadm1, Cert1, Tpt1, Rspo4, Crybg3, Lin7a, Hoxd13, Mir100, Nxph4,
Fam98c, Arhgap42, Cd46, Tex15, Snap91, Dkk1, Slc6a15, Lyrm9, Intu, Bex3, Edem1, Prune2, Maco1, Pitpnc1, Abca2, Gata3, Thbs2, Prrg1, Slc25a40, Mir221, Polr1d, Tent4a, Enpp2, Lta4h, Prkaa2,
Ttyh1, Txnip, Arid5b, Eif3e, Mkx, Mir34a, Ypel2, Wdr86, Lypd6, Abraxas1, Tpk1, Herc3, Cers4, Map1b, Elavl3, Slc9a6, Dppa2, Slc33a1, Bbs7, Zic2, Rnmt, Pde7a, Wfdc2, Bex1, Slc6a6,
Kif21a, Ccr5, Gpr137b, Hsd17b13, Ccdc68, Rab21, Iqgap2, Pcid2, Pikfyve, Scaper, Gas5, Ppa1, Atp8a1, Mrps5, Dusp8, Epyc, Capn7, Btaf1, Kyat1, Chrdl1, Map3k1, Cds1, Plod3, Med6, Anapc1,
Cdh24, Clcn6, Rpl12, Unc5d, Fhit, Slc3a2, Sult1e1, Rffl, Dlgap1, Dhrs11, Angpt2, Cdhr3, Hspa1b, Lamtor3, Fkbp5, Rsl1d1, Pgm3, Slc2a1, Piezo2, Setbp1, Acp5, Piezo1, Auh, Stx2, Snx31,
Nefm, Cnfn, Syf2, Cd55, Fem1c, Porcn, H2aj, Map2k5, Ccl28, Ust, Cdh3, Lrpprc, Synm, Wwp1, Epas1, Smim20, Mrpl42, Lclat1, Tnks, Hook1, Txlng, Col25a1, Myo1e, Tkt, Klrc2,
Satb2, Vegfa, Tex36, Helb, Ccdc175, Ogdh, Kcnk1, Sntb2, Mxd1, Klhl14, Rel, Fzd6, Ndst3, Rgs4, Piwil2, Golt1b, Zbtb20, Tpd52, Sema4a, Sel1l3, Plcl1, Upf3b, Fundc1, Atp2b1, Fbxo27,
Chrna7, Pou3f2, Grin2a, Try5, Ammecr1, Dcun1d2, Mir199b, Ssbp2, Dmp1, Golga4, Prtg, Arsj, Dnhd1, Ppp2r2a, Tial1, Pik3cb, Dact1, Pgk1, Gykl1, Flvcr1, Ptpn13, Pxdc1, Tpbg, Dennd1b, Rab33a,
Gap43, Rasgef1a, Timm9, Nampt, Dynlt5, Rsbn1, Sdcbp2, Myef2l, Lrrc8c, Lrrc58, Tmem255a, Cebpg, Tafa2, Cckar, Cdk16, Ly75, Scml2, Hebp2, Chd2, Tpd52l1, Tnfsf9, Mertk, St3gal6, Mctp1, Fbln2,
Ifitm1, Fn3k, Tgfb1i1, Hk2, Cnksr2, Pfkp, Slc39a10, Adm, Lrp4, Ptpn3, Jph3, Stx6, Brdt, Atp1a2, Ppm1k, Praf2, Ahnak2, Fgf2, Fancb, Agpat3, Mir485, Cep95, Cmbl, Slc16a10, Hapln1,
Acsl4, Rimklb, Tnfrsf11b, Lmo4, Cog6, Yes1, Cemip2, Zmym3, Gnpnat1, Pdp1, Stmn2, Nr4a1, Vat1l, Spata18, Perp, Crebzf, Tmem126b, Myo9b, Srsf5, Map3k15, Atp11c, Sult4a1, Mir136, Chm, Rpl36al,
Aif1, Slc22a5, Cep70, Kdm7a, Chic1, Tmtc1, Ccdc112, Sp110, Tcp1, Nfatc2, Frmd6, Slc7a8, Itih5, Pnp, Sh3kbp1, Tpsb2, Grm7, Jazf1, Pde1c, Rps3, Klhl28, Tifa, Flnb, Tmem50b, C7,
Anxa4, Laptm5, Cygb, Ap1s1, Mysm1, Rab3gap2, Sarnp, Wdr33, Tmeff2, Vwde, Rfx4, Itgb8, Mlana, Slc35d1, Pxk, Letm2, Mir494, Gnao1, Tdrkh, Pja1, Unc13a, Crebrf, Mospd2, Cacnb2, Aldh2,
Pawr, Gabrb1, Adat2, Rab27b, Slc17a7, Rpl23a, Gnrh1, Mapre2, Rap1b, Rspo2, Sfrp1, Slc19a2, Mchr1, Orc4, Igdcc3, Rbp4, St13, Ptprj, Camkk1, Sparcl1, Snx25, Glcci1, Ebpl, Serpine2, Tenm1,
Nipsnap2, Naa35, Rln3, Otulinl, Mab21l2, Tekt3, Bclaf3, Dhps, Me3, Ahnak, Diaph2, Gpc4, Ttc19, Bhlhe40, Tubb2a, Slc10a4, Maff, Ankzf1, Gdf15, Gnl3, Pdp2, Klhl24, Washc4, Ptprm, Pbk,
Unc5b, Ppef1, Zrsr2-ps1, Atxn3, Ubap2l, Ipo11, Cdc50b, Lrch2, Hmga2, Manba, Rit1, Cntnap4, Cfap45, Itga9, Tcea1, Arl5b, Sall1, Coro1a, Cdipt, Slc5a12, Prex2, Rab3ip, Ddx3x, Pik3c2g, Lmo3,
Fgf1, Cep57, Stxbp3, Fstl5, Tfe3, Lin28b, Egfr, Eif1ax, Fbxl2, Nmnat2, Mpp7, Pde4a, Zmat3, Ociad2, Tap1, Taf4b, Adam9, Mis18bp1, Hsd17b14, Rcan3, Vcan, Sinhcaf, Prc1, Jak3, Mgat4a,
Tyw5, Fbxl4, Cox6b2, Hoxd11, Kcnt2, Wsb1, Pttg1, Fzd3, Cystm1, Mycbp2, Gabra2, Pcolce2, Spp1, Trpm7, Rnf125, Klhl7, Rnf19a, Khdc4, Frrs1l, Gfral, Grik3, Slc35e3, Myo6, Arl15, Icam1,
Marchf11, Carmn, Dhx36, Ephx2, Prps1, Mir382, Uap1, Slc6a1, Slc9b2, Nhsl2, Itpr2, Rbm44, Gripap1, Cpne8, E2f5, Kdm4c, Tmem269, Pon3, Dcc, Rab9b, Pou6f2, Patj, Rpl36a, Cyp24a1, Hps4,
Plscr4, Tlcd4, Sgk2, Txndc16, Anxa3, Pigl, Sema3f, Stat4, Mfsd8, Aqp7, Fos, Chrna3, Snhg3, Ankrd6, Itga8, Anxa1, Basp1, Kdelr1, Ak7, Bub3, Plin2, Phyhipl, Gnal, Igsf1, Pank3,
Snx16, Rab11fip5, Plp2, Slc26a6, Errfi1, Gpr50, Ankra2, Gnb4, Grb10, Pim2, Cryzl1, Nsun7, Mgarp, Zcchc7, Lgi1, Slitrk6, Csnk1g1, Il22ra2, Glod4, Ndufaf7, Lpin1, Cul4b, Scg5, Mtmr11, Adam17,
Klrc1, Pdk1, Bcorl1, Cstf2, Naa25, Rhof, Dusp4, Tvp23b, Cpeb2, Nipal3, Nup54, Fnip1, Gpr155, Frrs1, Chl1, M6pr, Snx10, Bcat2, Agt, Mir34b, Pnoc, Dynlt3, Kdm6a, Il20rb, Cnnm2,
Secisbp2l, Clmp, Insig2, Armcx4, H2bc6, Dnajb4, Fmn1, Tnfaip8, Slc25a43, Hoxd10, Kcnq5, Phka1, F2rl2, Npw, Serpinb9h, Rpl5, Ccsap, Smchd1, Iqgap1, Stac, Cdkl2, Actg2, Gem, Adam25, Frem1,
Gdap2, Vwc2, Rbmxl1, Mirlet7g, Amt, Tmx4, Ddx3y, Ap1g2, Cct4, Spry3, Sfrp2, Mvp, Clec7a, Tbx21, Itprip, Arhgap44, Hoxb9, Nicn1, Hspa1a, Reep3, Psmd10, Mtfr1, Patl1, Eno2, Krt8,
Naf1, Rasa4, Slc36a4, Sgms1, Ltn1, Ddit3, Lrrc3, Pdk3, Snx32, Meioc, Irs2, Stx7, Plekhb2, Uchl1, Il27ra, Irak3, Leng8, Mir675, Zfand5, Nrxn3, Tfap2a, Rbmx2, Xrn1, Prpf3, Wdr49,
Syap1, Fig4, Sh3bgrl2, Phka2, Slc2a13, Id2, Tspan6, Lix1l, Snrpa1, Elp4, Pafah1b1, Layn, Catsperb, Ascl1, Stard4, Dync1i2, Uspl1, Nudt7, Cxcr4, Aadat, Snapc1, Snx2, Ebp, Poc1b, Plcxd1,
Aldh6a1, Amd1, Rapgef2, Arid3b, Slc30a8, Napg, Cbfb, Plpp2, Lingo2, Etfdh, Etnk1, Rlbp1, Fmnl2, Tc2n, B2m, Acbd7, Srek1ip1, Usp32, Kdm5c, Rhoh, Ppie, Polr3g, Tubb2b, Eps15, Rhou,
Med10, Lnpk, Cnn1, Dnaja2, Hsd17b7, Rbm41, Wdr17, Odad2, Mmp16, Caprin2, Zfp36, Emp3, Pltp, Prelid2, Mrpl32, Pex3, Rab11a, Kif3a, Snord82, Efna3, Dbp, Rnf149, Nptx2, Cks2, Stac2,
Stag2, Pamr1, Aff1, Prdx4, Dkc1, Fcho2, Btg3, Fli1, Otub2, Chrna9, Optn, Slc16a14, Dse, Cdx4, Rgs9bp, Pnma2, Ier2, Hspa8, Rnd2, Atp6v1b2, Dhx40, Ets2, Pnpla3, Snrpg, Tnfsf10,
Kit, Grp, Rasgef1b, Grik5, Epb41, Lamb1, Pfkfb4, Snord61, Atf5, Tmem72, Bri3, Cps1, Lrat, Hnrnpu, Adrb2, Rbmx, Crabp2, Inhba, Mir24-2, Trmt11, Insm2, Elovl4, Hmgcr, Rsad1, Grik1,
Pde10a, Pik3c2a, Cntn4, Mindy2, Bcl2, Ogdhl, Septin3, Itprid2, Col4a5, Rnf144a, Icam5, Vgf, Acap2, Cdrt4, Plekha2, Smagp, Ero1a, Hint1, Angptl1, Ttc14, Arglu1, Prkce, Dlx2, Ubl3, Map3k2,
Cacna1c, Htr2a, Xpot, Itga2, Gypc, Wnk1, Crybg1, Ppm1a, Angpt1, Kcnb2, Cog7, Insl3, Prps2, Grip1, Prelid3b, Itgav, Hmgcs1, Cdh12, Nfxl1, Mrps6, Mnmip1, Frem2, Adora2b, Avpi1, Dram2,
Ar, C1qb, Nup62cl, Atp6v0a1, Mapk10, Gprin3, Ttc21a, Arg1, Ankrd37, Tmem192, Hoxa11, Igsf9b, Isl1, She, Per3, Ifitm2, Lypd1, Dnm1, Uba7, Pdgfra, Nrp1, Rapgef1, Mpzl3, Ndufc1, Lrsam1,
Gstt1, Fam241b, Clk1, Greb1l, Tdrd3, Ccdc169, Sall4, Sav1, Alcam, Trpc4, Rap1gap

Gene list: Genes Up-Regulated In Expression In NSCs Lines HD109i.1 And HD60i.4 From HD Patients GSE37517
Study: GSE37517
